Organism: Mus musculus
Source: Enrichr library Gene Perturbations from GEO
Set type: genes differentially expressed after knockdown, knockout, mutation or overexpression of the named gene
Resource: http://www.ncbi.nlm.nih.gov/geo/

Up-regulated or higher (295):
2310057J18Rik, 3100002H09Rik, 4930553J12Rik, 4930594C11Rik, 9630041G16Rik, A930003A15Rik, Aass, Abhd2, ABPB, Acad12, Ace2, Acox2, AI314180, AI413782, AI894139, Akap1, Akap12, Akap7, Akr1b10, Akr1c14, Aldh1l1, Alpk2, Alpk3, Alpl, Anks4b,
Apoc1, Apol8, App, Aqp4, Aqp5, Arel1, Arg1, Arg2, Arhgap21, Arpp21, Asl, Atic, Atp1b4, Aunip, AW049604, Bbs2, BC003331, BC017612, BC025546, Bcan, Bex1, Bex4, Bkgd, Brd7, C130074G19Rik,
C2cd5, C5ar2, Ca1, Ca6, Ca8, Cabcoco1, Cadps2, Casp12, Ccdc121, Ccdc202, Cd81, Cenpl, Chi3l1, Chmp4b, Cldn10, Cldn18, Clmp, Cnot8, Col4a4, Col9a1, Col9a2, Comp, Copa, Cps1, Cpsf4l,
Cryba2, Csdc2, Csn3, Ctnnal1, Cul1, Cxcl12, Cyp20a1, Cyp2a4, Cyp4f16, Cystm1, Dcpp1, Dct, Dctd, Ddi2, Ddo, Ddx3y, Deptor, Derl3, Dixdc1, Dkk1, Dmbt1, Dnlz, Dtnb, Ecd, Egf,
Eif2s3y, Elapor1, Enah, ENSMUSG00000057032, Ephx2, Ergic1, Erp27, Etnk1, F13b, F3, Fam3d, Fam78a, Fblim1, Fermt1, Fgf3, Fkbp5, Flrt3, Flvcr2, Foxa3, Fras1, Gabra4, Gad1, Galm, Galnt1, Galnt15,
Gna14, Gne, Gramd1b, Grik1, Hapln1, Hdac2, Hey1, Hs3st1, Hsd17b12, Hspb8, Idh1, Ifna11, Igsf5, Il20rb, Ing3, Inpp1, Isl2, Itih3, Itpr1, Kcnj12, Kcnn4, Kcnv1, Kif18a, Kif3c, Kit,
Klf1, Klhdc9, Lcn2, Lepr, Liph, Lrrc2, Lrrc49, Ltbp2, Ly6g6d, Lyve1, Map1b, Mcm8, Metap1d, Mgst1, Mstn, Psap, Myh4, Myt1l, Ncald, Nceh1, Nckap1, Nfkbil1, Nkd1, Noazfp, Nobox,
Npnt, Nr4a1, Nrk, Ntaq1, Nucb2, Nxph1, Ocln, Odam, Or4a77, Or52e5, Osbpl1a, P2ry10b, Padi2, PAP, Pcsk5, Pde9a, Peak1, Pex7, Pglyrp1, Phactr1, Phex, Pkia, Pln, Plpp7, Pola2,
Popdc1, Ppargc1a, Ppp1r14bl, Prkaca, Prmt1, Prnd, Prodh, Prom1, Prr15, Prxl2a, Psmc3, Psmd1, Pygl, Qrfprl, Rab19, Ralbp1, Raly, Ralyl, Rap1gap, Raph1, Rassf6, Rbm39, Rhoq, Rhox4e, Rnf5,
Rnpc3, Ropn1l, Rora, Rp1, Rplp0, Rps6ka6, Rps6kl1, Rtn1, Rtp4, Scg2, Scml4, Sdf4, Sec14l4, Sp5, Shisa4, Shmt1, SI, Sidt1, Six4, Slc12a2, Slc12a8, Slc1a2, Slc2a5, Slc34a3, Slc44a3,
Slc7a4, Smoc1, Snap91, Snorc, Socs2, Sox5, Spdef, Spink4, Spta1, Sptlc3, St3gal5, Stac2, Stxbp6, Suclg2, Sugp2, Svip, Syt4, Taf15, Tcaf1, Tcap, Tcea3, Tead2, Tex48, Timd2, Tmc5,
Tmed9, Tmprss11b, Tox3, Lcp1, Tpd52l1, Trf, Troap, Tsc22d3, Tspan1, Tspan8, Ttc9b, Uhmk1, Unc5cl, Vcl, Vmn1r19, Yipf1, Zbp1, Zfp112, Zfp521, Zim1

Down-regulated or lower (305):
1700012B07Rik, 1700038P13Rik, 4833438C02Rik, 4930449I24Rik, 4930483K19Rik, 5830472F04Rik, 9430037G07Rik, Adamts2, Adamts20, Adamts4, Adgre4, Aff2, Aire, Alg3, Alox12e, Alox15, Ankdd1b, Ankra2, Anxa3, Anxa8, Aox3, Apol7c, Aqp3, Arid2, Ark2n,
Atp1b1, Bace2, BC006965, BC026585, BC038822, BC054438, Bicc1, Brf2, Btn1a1, C1s1, C2, C3, C530005A16Rik, Calr4, Cbfa2t3, Ccdc121, Ccdc175, Ccdc80, Ccl19, Ccn2, Ccn5, Ccr2, Cd74, Cdkn1a, Cel,
Celsr1, Cfd, Chdh, Chml, Cisd1, Cldn15, Clec2d, Clec3b, Clrn1, CML3, Cntn1, Col1a2, Col2a1, Col3a1, Cox5a, Cpne1, Crabp1, Creb3l3, Crim1, Crym, Csn1s1, Csn1s2a, Csn2, Cuzd1, Cwh43,
Cxcl14, Cxcl17, Cxcl2, Cyp26a1, Cyp2f2, Cyp4b1, Cyp7b1, Cysltr1, Dapk2, Dcn, Ddi1, Ddx25, Dkkl1, Dlgap2, Dmrt2, Dnajb8, Dnm2, Duox2, Ecrg4, Efcab3, Efemp1, Efnb1, Egr1, Emb, Emp3,
Epgn, Epn2, Ero1b, Eva1c, Evpl, Evx2, Fabp4, Fads3, Fam171b, Fcgbp, Fhl5, Fibin, Fndc1, Foxj3, Fscn2, Fstl1, Gabrq, Gadd45g, Gata2, Gdpd3, Glb1l3, Glycam1, Gsn, H1f8, Hcfc1r1,
Hey2, Hmga2, Hopx, Hoxaas2, Hp, Htra3, Id1, Ifi205, Igsf11, Il17rb, Il19, Il36b, Ildr2, Inhba, Iqub, Itga4, Kif6, Klf2, Klf4, Klk6, Klra15, Ky, Lao1, Lgals3, Lgr5,
Lrrc17, Lrrtm4, Lsp1, Ltf, Lum, Ly6c2, Ly6e, Lypd6b, Mageb16, Magi2, Maob, Mapkapk2, Mest, Mfap3l, Mical2, Mif4gd, Mmp3, Mpl, Mrc1, Mrps17, Msmo1, Muc4, Mxra8, Neat1, Neurod2,
Nfkbie, Npffr2, Nptn, Nr1h3, Nr1i3, Nr2e1, Ntng1, Nupr1, Olfml3, Or14j6, Or4k42, Or51f2, Or52ae9, Or52n3, Or6c5, Or7g25, Or8g20, Or8g54, P4ha2, Pak2, Paqr5, Pbp2, Pcdhb20, Pcdhga10, Pdgfrb,
Pdgfrl, Pdik1l, Pdlim4, Penk, Perp, Pgk2, Phospho2, Phyhip, Pick1, Pirb, Pitpnm3, Piwil1, Plbd1, Plekhn1, Pltp, Pou3f-rs1, Ppp1r14c, Prl7a2, Prtn3, Pten, Ptger4, Ptprq, Ptprz1, Pmp22, Rab3gap1,
Radx, Rap2a, Rcor2, Retnla, Rflna, Rgp1, Rhbdd1, Cck, Rnf133, Ropn1, Rspo1, Rtbdn, S100a11, S100a4, S100a6, S100g, Saa1, Saa2, Serpina3n, Serpinb5, Serpinb9d, Serpine1, Spp1, Sh3pxd2a, Siglece,
Sirt7, Slc11a2, Slc14a2, Mup1, Slc39a14, Slc46a2, Slc6a6, Slc9a4, Slco1a1, Slco2b1, Slco3a1, Slco4a1, Slco6b1, Slit3, Snx29, Speer4f1, Spns2, Spon1, Sprr4, Ssc5d, St6galnac5, Stpg1, Sulf1, Syt6, Taf7l,
Tfcp2l1, Tgtp2, Thbd, Thbs2, Thoc3, Tmem89, Tmprss4, Tnfrsf18, Tnip2, Tpst2, Trim3, Trim55, Trim63, Trim68, Tspan17, Tsx, Ttc29, Ugt2b34, Usp43, Utp14b, Vamp1, Vit, Vmn1r237, Vsig8, Ywhaz,
Zbtb35, Zc3h12a, Zfand2a, Zfp383, Zfp640

Gene list: Fgfr2 activemutant mouse GSE17916 sample 1895
Study: GSE17916
